PCDHGC3
Homo sapiens, CM4AI KOLF21J CRISPRi Gene Perturbation Atlas, Harmonizome

Up-regulated genes (214):
CLCF1, SLC39A12, CXorf58, FGL2, MS4A18, SLC5A7, H2AC20, HSPA8, MYPOP, TMEM86A, MKRN3, UMODL1, CCNI2, USP12, PRR18, SP7, SLC17A8, APOH, TRAIP, CMPK2, C1orf105, SVEP1, OTOP2, AKNAD1, SERPINB11,
FATE1, RPL13A, SUPT5H, GGT1, TEKT5, CHIT1, ZNF703, SPMAP2, ASB17, MUC20, RAX, AIDA, DOK7, PCDHA8, SCHIP1, CLEC6A, MEP1A, SULT6B1, NPPC, SLCO4A1, MRPL58, LCN2, DQX1, TOMM40, C17orf78,
SDSL, OR2H2, METTL21C, SASH3, GPR6, CHAD, IFITM5, DMRTC1, NRROS, ADRB1, DAO, TPH1, BTBD19, CD79A, OR5P2, TBX20, S100Z, TMPRSS7, PRSS38, ADAM8, ZNF98, KCNE4, PLA2G5, HTD2, SDR16C5,
GLRA1, HMX1, C8G, S100A7, ZNF845, SIRPG, SPATA20, CSNK2A2IP, CASP8AP2, FAM187B, JUP, SH2D6, NPIPA5, KCNT1, PPP1R14D, GCC2, ADH1A, PLN, CTRL, DRP2, C11orf91, SPINK6, KCNJ9, LRRC74A, SIX3,
BOLA2, MYL10, IRAK4, CRYBB3, SIRPB2, LMX1B, CFHR3, PPP1R3C, ICAM2, AQP6, ATP13A5, CD3D, TMPRSS12, INHBC, SHCBP1L, NMT2, HSPB2, XRCC2, HMX3, USH1G, SLC22A16, DLK1, ASIC3, ZC3H11C, CCDC15,
MAGEB2, TMEM40, CETP, ZBED6, TSPAN1, STX11, SPAM1, BMPR1B, ZNF285, OR2A1, PPP1R14C, SLC28A2, KIAA1755, ASB14, CLEC4G, C7orf57, ANKRD34A, MEGF9, SCNN1D, H2BC5, NFS1, RGPD4, ZNF541, CASP2, ZNF775,
DNAJC25, PRR23C, APOA5, USP47, C19orf67, CDHR5, WNT7A, STARD6, AQP10, ASPA, CELA2A, HNRNPA3, MILR1, NR1D1, SYMPK, ETF1, TDRD6, FABP12, PLPPR3, AVP, TSPAN33, CD1D, CCNYL1, SURF6, TBC1D28,
SPMIP3, TSKS, ZPLD1, GABRG1, SLC23A2, TGM2, PSD2, PIP4K2B, ZNF669, ZNF174, FCMR, ATP2B3, TRPV6, CYP2C19, BTG4, RABEP1, HLA-B, NHLRC4, CRYBB2, LNPK, SCRT2, NEU4, ITGB3, FDXACB1, GALR2,
SSTR3, NALF2, HKDC1, SNF8, KCNN4, RFPL1, HRH4, AGR3, GABRA4, LST1, FAM107A, CFAP141, HES7, CPPED1
